Screen: Cell-essential genes in TCC-Pan2
Species: Homo sapiens
Database: BioGRID ORCS
Description: To identify gene hits at an FDR < 0.05, ORCS estimated FDRs for the CERES Avana dataset using customized gold-standard positive and negative sets of genes. The custom positive set included genes essential in at least 90% of cell lines in both the CERES Avana dataset (PMID:29083409) and the 10 lines included in Bertomeu et al. (PMID:29038160). The custom negative set included genes essential in zero cell lines from one of the two datasets and in <=10% of the other dataset.
Cells: TCC-Pan2 (Cancer Cell Line)
Setup: Timecourse, 21 Days
Phenotype: cell proliferation
Library: Avana (CRISPRn, knockout, Cas9)
Format: Pool, negative selection
Genes scored: 17670
Analysis: CERES
Hit criterion: Score.2 (FDR) < 0.05
Study: Meyers RM (2017), PMID 29083409

Hits (2110):
HAUS1, PSMB3, TXNL4A, YARS1, BUB3, SNRPD1, TBC1D3C, KPNB1, PHF5A, PSMD6, MYC, PSMA1, YRDC, POLR2L, PSMA6, RAN, EIF2S1, AIRIM, SMU1, NARS1, MASTL, WEE1, LSM2, PSMA3, POLR2E,
PSMD14, SS18L2, RUVBL1, VCP, CLNS1A, SF3A1, DBR1, CDC123, PAFAH1B1, SARS1, DYNLRB1, CCT3, WDR7, EEF2, PCNA, CDK1, UTP4, POLR2B, ATP1A1, BUD31, PRPF8, RPS20, POLR3A, UTP15, TUBB,
SNRNP200, CDK7, POLR2A, MMS22L, INTS11, RPL23, POLR2I, FARSB, ESPL1, CDC45, NUF2, CDC27, VPS25, MED11, SNRPB, RPAIN, WDR43, PRPF19, DNAJC17, SF1, PSMA5, SNRPF, RPS6, POLR3H, LUC7L3,
RABGGTB, ALG11, SBDS, DPAGT1, RPL9, ATP6V1F, RPL37, NDC80, DTL, KIF11, XPO1, EIF3A, NCAPG, PSMA4, MED30, HNRNPK, SF3B5, PSMD7, PSMB6, SFPQ, RRM2, COPA, CAPZB, DDB1, DTYMK,
SMC2, RPL5, MTBP, ATP6V1B2, GINS2, ADSL, RFC2, NUP43, CDCA8, ETF1, PWP2, RBM8A, SRP54, DHX37, SDE2, CHAF1B, RNGTT, CHEK1, NIP7, INTS9, RPA2, PMPCA, ZMAT2, TSR1, MED8,
PPWD1, PDRG1, TCP1, PSMA2, PSMB4, RPL12, MAK16, TARS1, COPB1, PELP1, XAB2, CPSF4, METTL16, TRNT1, CENPN, DDX56, WDR18, CDC20, RRM1, RACK1, NUP133, DUT, LTO1, SUPT6H, KIF18A,
PFDN2, DDX10, ATP6V0B, KARS1, TRMT112, GPN1, AARS1, CDC5L, POLR1C, RPA1, RPL18, CCT4, SF3A2, RNPC3, CRNKL1, GINS1, RUVBL2, OSGEP, CENPW, CDC7, TINF2, NCBP2, MCM5, WBP11, WDR82,
DDX55, GUK1, TRAPPC3, ZPR1, BUB1B, RPS13, SEC13, NUP93, NEDD8, SNRPE, POLD3, DNAJC9, CHD4, CKAP5, IPO13, SF3B3, NEDD1, DONSON, XRCC6, NAA50, SRSF7, ATP6V0C, SRSF2, UBE2M, SNRNP25,
RBM22, CARS1, PRELID1, CDC23, ATP6V1A, RPL10A, TIMELESS, SPC24, CTDP1, RPA3, RPL4, CLTC, GEMIN5, RPL7, ARL2, TOP2A, AURKB, RPS16, SOD1, INTS3, POLR2D, CRKL, MTOR, DDX49, RPS11,
CIAO3, RPS29, GPN2, LSM8, SAE1, RSL24D1, PLK1, COPS6, EIF3E, RACGAP1, LYRM4, CTPS1, COPB2, POLR3F, RPP21, ANKLE2, SSU72, NOP56, DHDDS, U2AF2, LONP1, SNRPA1, RFC3, FBL, MCM2,
CENATAC, FAU, CHMP6, POLR1A, UBTF, GTF2B, MIS18A, EIF3I, MAGOH, CDC16, NOP2, CTCF, NUDT21, MDN1, SGO1, NCBP1, ORC6, PRPF38A, TONSL, SCAP, POLR2J, PSMD4, RPS15A, SRSF3, PDCD11,
FEN1, CWC22, SF3A3, DDX41, KANSL3, PRPF38B, CHMP2A, PUF60, UBA2, HDAC3, EIF1AD, POLR3B, AFG2B, ANAPC11, RPL11, RPL14, LRR1, RPL27, RCC1, NOL9, GGPS1, TRIAP1, COPG1, LSM7, PSMD3,
RAD21, HYOU1, KIF23, DYNC1I2, DHX8, RPS25, TUBGCP2, NOP10, RPL8, RRP12, TUBG1, EIF4A1, U2AF1, BRF2, SNAPC3, TFRC, TOMM22, ZMAT5, GSPT1, PRIM1, EIF3D, SEH1L, PRPF31, ZNHIT2, PPP1R8,
ATP6V1G1, POLR3K, USP5, SACM1L, COPS3, CENPK, DMAP1, YJU2, PRMT5, CSNK2B, SNRPD2, SF3B4, ATP2A2, PRKRA, PSMD13, SMG6, COPS5, ANAPC2, HSPA9, ISCU, CIAO1, DHPS, GARS1, DHX33, TRRAP,
TOP3A, EIF5, PPP2R1A, NAE1, RPLP0, PRC1, ERH, THOC7, DAD1, EIF3CL, WDR5, ELOB, BRIX1, NELFB, DHX15, TXN, CFAP298, HAUS5, QARS1, ATP6V1E1, SAP18, POLE, CNOT3, TRAPPC1, SPOUT1,
RPLP2, SNW1, BIRC5, URB1, KRAS, CDK9, NUP85, TAMM41, PABPN1, RPL17, GEMIN6, SF3B1, SNU13, SNAPC5, PSMB2, ARCN1, WNK1, WDR77, CHCHD4, CCT2, POLE2, DYNC1H1, RPL19, SHQ1, RPL24,
AHCTF1, NOC3L, HNRNPH1, WDR74, BUD23, MTREX, DPH3, RBM25, ACTL6A, CFLAR, RPS19, ZBTB11, GTF2A2, RTCB, RPL32, RPS9, UBL5, RABGGTA, HAUS4, FCF1, PSMA7, SRBD1, SEC61A1, PYROXD1, GPN3,
FOXD4, ESF1, VPS13D, PPA1, TBC1D3H, PCBP1, CLP1, PCBP2, SBNO1, DDX54, TRAPPC4, MCM7, RPS27A, ECT2, HEATR1, ARF4, CPSF1, COPS4, HMGCS1, RBBP8, SMC3, SRRM1, NFS1, UBR4, WDR3,
RPL26, SETD1A, RPL3, GAPDH, UROD, RPL31, INTS4, CRCP, PSMC3, RPF2, TAF1C, WDR75, SPC25, NRBP1, WDR12, TBCB, EXOSC10, PSMG4, RBBP5, SKA3, SNRPG, LETM1, POLR1B, CDC6, UPF2,
SAP30BP, SLU7, GNL2, POP5, UBE2I, RNMT, CACTIN, AFG3L2, EPRS1, DNM1L, ANAPC4, NACA, SNAPC1, METTL14, DNM2, TTC27, DCLRE1B, NOL10, TARDBP, IMP4, UBA3, MIS18BP1, POLR2G, PSMD11, NOL6,
MMS19, MFAP1, PABPC1, RPS28, RPL7A, RAD51, RAD9A, NSF, POLR2K, VHL, PIK3C3, USPL1, SMN2, TANGO6, CPSF3, CPSF2, DDX47, MED4, ALG2, IPO11, IMPDH2, POLR1E, EFTUD2, SASS6, TICRR,
HAUS6, MED17, NUTF2, ECD, DCTN6, CHORDC1, SMC4, RFT1, EIF3M, PAK1IP1, PSMG2, ISY1, PFDN6, SUPT5H, TUT1, UFD1, ALDOA, PRMT1, INTS1, ARMC7, TIMM10, EIF3G, ELL, RBM14, ELP6,
RPS14, HARS1, ACTR8, ABCE1, GTF2E1, EEF1A1, PFN1, UBE2N, SNRNP40, BYSL, SRP72, MARS1, VARS1, CDT1, TUBGCP4, ZNF830, SNRPB2, YJU2B, LSM3, THOC1, CHAF1A, SSRP1, ELP3, EXOSC5, POLR2C,
WDR55, PRPF6, YARS2, PMPCB, RPS3, MED6, ACTR1A, TMA16, TAF6, PCF11, UTP3, HAUS3, SRP14, MCM6, RPS17, AFG2A, IARS2, ELP5, PLK4, GINS4, WDHD1, PMF1, OR4F4, PPP2CA, PKMYT1,
TRAPPC8, RPP30, CDC37, RBM39, PRELID3B, NPLOC4, ALG14, CDCA5, UTP20, RPL18A, NOP9, NOC4L, RANGAP1, EIF3H, PPP4C, IARS1, POLD1, ROMO1, RPAP1, IK, SRSF1, EXOSC6, COPS8, PGS1, SNRNP35,
INCENP, DCTN5, XRN2, DSN1, TUBGCP6, BCAR1, NKAPD1, RSL1D1, CUL2, GEMIN4, NUS1, HSPA5, EIF4A3, PPIL4, USP36, PPP1R7, H2BC11, FNTB, EIF3B, GNB1L, ELP2, DDX42, MVK, NXF1, SF3B6,
MED22, SNRNP27, EAF1, KIN, NVL, PSMC2, NOP58, PSMD12, PPP1R2, SNRPD3, PTPN23, NMD3, PSMC6, MPHOSPH10, EIF5A, EXOSC2, RPS8, CHERP, SMG1, AP2S1, UFM1, TNPO3, NLE1, URI1, HINFP,
SENP6, GTPBP4, ATP6V1D, YEATS4, GRPEL1, NIFK, TAF5, PLRG1, BMS1, RAC1, CMPK1, HNRNPU, SLC39A7, EIF2B3, IMP3, GMPS, BCLAF1, THOC5, PHB2, GPS1, ACTR6, CSE1L, MCM3AP, SNIP1, GTF3A,
DDX23, POLA2, AP2M1, PPAT, RPAP2, PPP1R10, LSM6, TPI1, LSM5, SYF2, CYCS, NHLRC2, MAT2A, CSTF1, SNRPC, CNOT1, KRR1, SMNDC1, INTS7, DDOST, NCKAP1, DNAAF10, EFL1, HNRNPL, RAD17,
SUPV3L1, SNAPC2, RPP40, CFAP20, PAICS, SNUPN, VPS28, HNRNPC, SF3B2, NELFA, CNIH4, POLR2F, KTI12, RAE1, RPL13, CCNH, BRD4, NXT1, TPRKB, EBNA1BP2, BORA, VIRMA, ABCF1, MIS12, RPS24,
PKM, RPRD1B, SKA1, CUL1, IPO9, RMP64, KAT8, TRAPPC11, H3C15, AHCYL1, ELP1, GTF2E2, MED1, ILF3, SART3, CMTR1, UBA5, RNF4, MRTO4, TSEN2, RBM17, TBL3, WARS1, PES1, PHB1,
AK6, PSMC5, VMA22, EXOSC4, MED18, RPS15, CCAR1, MAD2L2, IPO7, ACTR2, SUPT16H, ZCRB1, PRPF4, YKT6, NOP16, TACC3, AAMP, TTC4, VRK1, PSMD1, SRSF11, RPL37A, RPS18, CDC73, PTBP1,
DCTN3, RBBP6, NUP205, CCNA2, MCM4, RRS1, OSTC, RPP14, SRFBP1, STRAP, PRPF3, GTF2H4, NUP88, DDX5, THAP1, PPP6C, OIP5, ESS2, EXOSC7, PAXBP1, PTK2, POLR2H, CENPT, PSMB7, NSA2,
SFSWAP, RAB6A, UTP18, HSPD1, RBMXL1, NUP160, RPL38, TOE1, CDAN1, RPN1, PDCD2, CENPA, TTI1, EP400, SOD2, RFC5, ZC3H8, SMARCB1, HIRA, CCNB1, SCFD1, RPS23, SYMPK, TBCD, ICE2,
PI4KA, INTS10, SEC61G, MYH9, METTL3, CHMP4B, ILF2, TXNL4B, MVD, MED26, KDSR, DHFR, OTOP1, AQR, RBBP4, RPL36, RPAP3, TUBGCP5, PPIL1, CDC40, NRF1, H2BC13, RPE, TAF2, DARS1,
CINP, PSMG3, SLC7A6OS, BAP1, EXOSC8, CSTF3, COPZ1, ANAPC1, NOP14, TOMM20, SNRNP70, ATRIP, CCT8, DCTN2, CDIPT, ALG1, HSP90B1, ARIH1, STX5, PPP1R11, NDE1, CIAPIN1, NRDE2, NAT10, PGD,
TFIP11, EIF4E, VMA12, RPN2, TRAPPC5, UXS1, DNAJC8, TLN1, NUP62, PGM3, ADAT2, PSMD2, RPS3A, CDK11A, TBCA, RPS5, NOB1, MNAT1, LSG1, NCOA4, MAD2L1, PDAP1, NSMCE1, NFYC, PSMB5,
NUP107, LSM4, PAM16, DNAJC11, KRI1, NDOR1, NUP214, MYBBP1A, SPDL1, CIAO2B, HSPE1, COPE, INTS15, FIP1L1, EIF1, TTK, CHMP7, RPL35, TAF7, TIMM13, ZNF492, ERCC2, INTS5, ST20-MTHFS, CCNL1,
PSMC4, ZNHIT3, RBM48, CCT5, IGF1R, PRPF40A, RPS12, BANF1, WTAP, CCDC174, PCID2, RFC4, TMED7, BCAS2, DDX11, GINS3, CWF19L2, RPL23A, RRN3, ENO1, EWSR1, XRCC5, PFAS, HJURP, RAF1,
RPTOR, ELAC2, TPR, NAA15, TSPYL5, NMNAT1, TSG101, INTS14, LTV1, ZNF207, SLC2A1, ATP6V1C1, SRSF10, TOMM40, SMG5, PPA2, PLA2G10, RBM28, CENPH, SYS1, BRF1, SON, RPLP1, POP1, EIF6,
CDK2, CFL1, AHCY, VPS41, DYNLL1, INTS6, ZC3H18, POLR1H, PPP2R3C, USP8, GMPPB, RCL1, NCAPD2, ATIC, ATR, UTP23, EIF2B1, CEBPZ, GAK, JAZF1, PSMC1, RPL27A, CCND1, CEP192, RPL15,
NOLC1, KATNB1, DDX20, TPT1, RRP1, DDX59, UBAP1, SEM1, POLR3C, NPEPPS, TERF2, USP37, BUD13, EEF1G, PELO, XPO5, DOHH, MTPAP, ATP5F1D, MED9, DIS3, ITGAV, GRWD1, FBXO5, ORC4,
EIF4G1, NDC1, LARS1, TGS1, MRPL21, RIOK1, YEATS2, H2BC14, DDX6, BANP, PPIE, NFRKB, WDR1, PHAX, RMI1, SUGP1, NAPA, GFER, CRLS1, NUDC, GFPT1, YBX1, FLII, TPX2, HNRNPM,
RBM19, TUBA1C, STIL, TAF8, RPL6, UQCRH, SAMM50, GALP, NDUFAB1, ZNF574, DHX9, RAB10, CEP43, ANAPC5, ANAPC10, FMC1-LUC7L2, YAE1, FXN, POT1, ZNF559, PSMG1, NPAT, ACIN1, PNPT1, PTDSS1,
ORC5, TMEM258, MRGBP, PSMD8, PPAN, COASY, UPF1, C9orf78, RTTN, LARP1, SPCS3, SKP1, MARS2, COPS2, PNN, KCMF1, LPA, STX18, BOP1, PSMB1, SRCAP, SNF8, EIF2B2, ZNF407, GBF1,
RPS2, TBCC, CDC42, ANLN, WWTR1, GTF3C6, DR1, CNOT9, UFL1, CXXC1, THOC3, HSCB, DDX51, TIMM9, MBTPS1, ARGLU1, MRPL12, RRP15, PPIH, GGTLC2, PWP1, STT3A, EIF4G2, ZBTB17, GNL3,
AGAP6, NCAPH, VPS18, EXOC3, PTPA, RPF1, PDCD6, TSEN54, U2SURP, DDX24, GEMIN7, TEN1, CEP131, MRPS21, BARD1, GOSR2, NUP58, FPGS, TEX10, HMGCR, ATP5MF, ZNG1B, ORC1, CENPC, TBC1D3B,
UBC, GNPNAT1, RPL17-C18orf32, RGPD6, MRPL39, INTS8, RIC1, PTPMT1, KNL1, GGNBP2, KANSL2, MCM3, NOL12, GJA3, CCNK, RPL34, RPL36AL, SRSF6, MRPL27, TKT, TELO2, ZRANB2, NFYB, SLC20A1, GOLGA6A,
TRMT6, HYPK, TIMM44, XRN1, NUCLEOLIN, HAMP, PPIL2, TIPIN, SUMO2, AKIRIN2, SRP68, RARS1, MEPCE, MRE11, OGDH, MCMBP, POLR3D, UBE2L3, MRPL57, NUP54, CTNNBL1, DNAJA3, ACTR10, PAF1, CYFIP1,
POLD2, NHP2, SMARCE1, TBL1XR1, LCMT1, TRAIP, TAF1D, ZBTB35, NUDCD3, AQP7, TOP1, GMNN, SDHD, PDE4DIP, KRABD5, ATP5F1B, UFSP2, VPS51, MRPL18, SPRTN, DDX21, BRK1, RNPS1, NAA20, ANKRD20A2P,
DDX18, HNF1A, CBLL1, LSM10, EMC3, EFR3A, ZNF676, AURKA, EXOSC3, SNAPC4, ZNF253, NSMCE3, ORC3, DCPS, WAC, RFK, TARS2, ATP6V1H, ODR4, SKIC8, DENR, TUBGCP3, ACLY, CCT6A, MFN2,
KANSL1, PCYT1A, MED24, LCE1C, SLC25A3, DYNC1LI2, FAM32A, 729574, SRP9, TUBB8, TAF1B, ING3, POLR3E, RHEB, EIF2B4, NUP153, PREB, METAP2, PTCD3, CTU2, PSME1, SMC6, NSMCE2, ANKRD49, BRD2,
VPS33A, H3C13, BRAT1, MRPS12, MRPL4, DHX16, SART1, RBAK-RBAKDN, WDR33, PFDN1, FARSA, TFB2M, HAUS8, MRPL43, SRRM2, MSL1, FAM86B1, ARPC4, RIOK2, IFITM2, ZSCAN20, TICAM2, BUB1, SDHAF2, OR7A17,
ALDH18A1, UTP6, RPL41, MRPL45, BTF3, OR5K2, NCAPG2, RUMY2, DET1, MRPS7, CDCA3, PPARGC1B, POLR1F, CCDC86, TTC1, RPS27, DNTTIP2, LSM11, RARS2, SPATA31A6, RRP9, RPS19BP1, EEF2KMT, ATP5ME, FAM25G,
SRPRA, CEP135, MRPS22, GTF2H1, MOCS3, HMGN2, URM1, MLST8, NDUFS5, USP39, HGS, BRCA1, INS, KDM8, GLMN, NUBP1, USP7, WRN, SRRT, CHTF8, NOTCH2NLA, LAMTOR3, RTRAF, WDR70, SIN3A,
URB2, ATMIN, CD2BP2, SMARCA5, MED28, ATP5F1A, HSPE1-MOB4, CCDC59, SPCS2, SLC35G6, RTF2, RANBP2, NUP98, ICE1, NCAPD3, ANKRD11, NUP37, DNAAF5, WDR46, PIK3R4, C19orf53, MRPS35, TRA2B, SEC63, PIAS1,
YPEL5, RBM18, PRRC2A, CENPP, RABIF, WDR24, GART, CPSF6, NAF1, NUP35, NMT1, CTR9, MRPL55, BCL2L1, MRPL10, SURF6, XRCC3, GTF2H2C, DPH1, SDAD1, WDR25, DDX52, RNF20, TERF1, RNF40,
VPS37A, NOC2L, VASP, SNRNP48, FDXR, FOSL1, IFITM3, CTC1, H2BC6, DCTN4, UTP11, SPDYE1, MRPL33, ZNHIT6, SLC35B1, RPL28, NSL1, RPSA, PDPK1, KAT5, STK11, TRAF2, PPRC1, TRMT5, CHCHD1,
COG3, RRAGC, FUBP1, THG1L, ZW10, RRP7A, ANAPC13, SP2, KLC2, MRPL38, SETD2, WBP1L, PRDM10, OLFML3, CSDE1, PIK3CA, EMC7, EIF2B5, EPN3, BRD8, ERCC3, CHMP1A, EMC1, TEAD3, PPIA,
FAF2, NUBP2, NPIPA1, KRTAP4-2, ZBTB7A, PRKRIP1, GFM1, GOLGA6L6, PGAM1, MEAF6, MRPS16, VAC14, ELOC, GABPA, PNISR, CRIPT, LIAS, ARMC5, HUS1, TSEN34, NSRP1, PNKP, DICER1, DPH2, MAD2L1BP,
DDX19B, TWNK, FURIN, THOC6, GABPB1, MYBL2, KIF22, NBPF3, HEMK2, JMJD6, MRPS23, GSTT2B, TTF2, SDHB, YTHDC1, EIF4B, MRPS34, UBR5, TBCE, WDR83, SULT1E1, MRPS25, CRK, COX7C, SINHCAF,
SEC16A, MRPS14, VARS2, SLC25A10, MRPL28, C8orf33, SEC61B, MYO1H, LSM12, RTF1, H2BC4, ADSS2, SLC3A2, TIMM29, RPP38, KDM2A, SMC5, NOP53, RPIA, NBEAL1, DLGAP5, ZNHIT1, MRPL49, MRPL36, CPNE7,
REV3L, SRP19, RNASEH2A, RPS7, MED31, BRCA2, ZCCHC9, MRPL13, MTHFD1, RPL29, LRRC37A3, MZT1, YME1L1, POTEG, AGAP5, HARS2, UBA52, INTS12, NUCB1, LAMTOR4, MTR, TTI2, JUNB, KMT2D, ATP5PB,
DYRK1A, TFAP4, BHLHE41, SARS2, EIF3F, GTF3C2, OR7A10, DDRGK1, EPOP, PPP1R12A, KRTAP5-7, OR2T3, TIMCC, DNAJB6, EXOSC9, SNRPA, CHST8, MED10, SCD, UBXN4, MBD3L2, MED29, DCTN1, NOS1AP, CLASRP,
OR1E2, RPL7L1, NOPCHAP1, DDX46, UTP25, ATF4, EIF2S2, NOL8, NUP155, OR2M3, NOL7, CNN2, COP1, PARS2, TMX2, PPY, HSD17B12, RNASEH2C, MED20, ARPC3, MRPL14, ISG20L2, SNAP23, TRIP13, NDUFAF8,
STAT5A, TOPBP1, CNPY2, MED7, RNF8, MRPL16, TP53RK, TIMM23, TEPSIN, PMVK, ILK, GTF2A1, WDR83OS, WBP4, SARNP, INTS2, DPH6, ATP5F1E, GSDMA, NOM1, GTF3C1, ZNF317, CENPE, HEATR3, ELAVL1,
VEZT, ALG1L1P, POLRMT, H2AZ1, BOD1L1, IPPK, LENG8, MRPL53, HECTD1, GTF2F1, TAF1A, BICDL2, GOLGA8K, CPAP, UGP2, CTBP2, MAU2, MYRF, MRPL35, BNIP1, NAA25, NPM1, OST4, USP10, STAMBP,
H2AC12, TNNT2, GTF3C4, SEC62, CTAGE9, TFAM, RAD51D, OR1D2, ZNF442, CHGA, CUL3, MRPS5, PPP1R15B, CACNB3, BCS1L, RHPN1, FAM133B, PALB2, EXOC4, SUGT1, SRF, ACTR1B, STRN, SDHA, STN1,
EIF3L, EIF3J, EXOC5, SRPRB, ANAPC15, RRAGA, PHF12, MYADM, PPP4R2, DBF4, E4F1, UBE2C, PAQR4, TSSK6, PNO1, SPAG5, DOLK, UBE2D3, LAMTOR2, ZFP90, LIN52, TCERG1, SLC9B1, MRPS24, DOCK5,
DLG1, PDK2, HLA-C, CFD, DSCR4, POGZ, GTF3C5, EARS2, RSRC2, GTF2H3, ID1, RHOQ, INO80B, NR2C2AP, RAC3, DHODH, KHSRP, CBFB, FADD, RAD51C, FOXD4L6, EIF5B, TSC22D2, COX17, EXOC1,
TXNRD1, PYM1, RPS21, PEX1, TYMS, ADAT3, NUMBL, BPTF, NOL11, MRPS11, POP7, OR11H1, OR1J1, UFC1, RCC1L, CEP152, DDX19A, SGCA, CYC1, CWC27, FGF10, H2AC20, ELMO2, MRPS18B, ZNF24,
RINT1, PPCDC, VMP1, HMGB1, DDX27, ATP5F1C, MRPS6, UQCRC1, UCHL5, ZNF763, RMP24, MZF1, GTF2H2, ARGFX, LARP4, MRPL2, TAF13, PXN, CFDP1, PHF23, MPI, CRACD, ZNG1C, FRG2, GLRX5,
SLC25A26, PGPEP1, GLE1, UBE2Z, ZNF236, H2AC13, ETFB, USP17L5, DIMT1, RFC1, FOXM1, RNF14, OPA1, AARS2, WBP1, DAP3, UQCRC2, AURKAIP1, H2BC17, VPS72, NAA35, ZFC3H1, KCNE2, GNB2, MRPS26,
SDHC, FECH, HNF4A, SAP130, CBX1, NCAPH2, CWF19L1, BRPF1, RBX1, MRPL20, CPD, ARRB1, ZNG1E, LIMS1, CARM1, KRT10, FOXL2, MRPL34, DOCK6, TSFM, ALG8, ISCA2, TADA3, KIF14, GNG13,
CCT7, RTEL1, MTG2, SP1, FNTA, SREBF1, CSNK1A1, VPS16, RARRES2, ALYREF, MED21, INTS13, RGP1, FSAF1, MRPL54, UGT2B11, IYD, MRPS9, MMP25, AATF, PMM2, H2BC7, FAAP20, KCTD10, C1QTNF4,
NDUFB10, YY1, GTF2F2, ATP6V0D1, HAPLN2, TEDC1, C1D, HNRNPD, QRSL1, RBIS, USF2, FTSJ3, SUPT4H1, FRG2C, TMEM82, MRPL41, SLBP, NDUFA6, SCAF1, TUBA1B, GOLGA6L10, AMD1, CAB39, LINC02875, BTBD9,
TAX1BP1, ACD, ICMT, CDS2, LAMTOR1, VPS45, TMED2, RBSN, MRPS10, MIMS1, PTPN1, TREML2, PSENEN, CLSPN, CEP68, GOLGA6L1, LRRC37B, FH, DGCR8, H2AC4, COX5A, AAAS, NPHS1, C19orf25, CDC26,
ZNF14, CPOX, MTRNR2L1, CHAMP1, UQCRFS1, ESCO2, TUBA1A, MGAT1, OR4F21, TMEM240, ZFP1, CADM4, INO80, UNC45A, HOXD13, GPX4, IDH3A, OR2A1, UBA6, GYS1, EXOC7, ACACA, SLC25A22, UQCRB, DHFR2,
BET1, PRP4K, UAP1, BDP1, MRPL32, HCFC1R1, NGDN, MRPL15, CSH2, ARID3A, PDCD5, POLE3, SSBP4, PDCL, ABHD11, RFFL, PRODH, MMACHC, SLC1A5, BCAN, ACTR3, PDCD7, IPO5, ASPM, MAGOHB,
H2AC6, ADAR, CNOT10, PRPF18, POU5F1B, KRTAP5-9, IFT70A, SLX4, DRG1, RBM42, RDM1, TUSC3, POM121, ITGB5, KPNA6, ZNF687, SLC7A5, ATP5MG, FGFR1OP2, SYT15, SLC25A25, DDA1, STUB1, SPDYE2, GOLGA8N,
ARPC2, DNLZ, DDX1, DAXX, VPS35, CTAGE1, PPP1CB, ZNF692, CHTOP, SHLD1, GAS2L2, TFDP1, ZC3HC1, PITRM1, PPP1CA, CORO7-PAM16, EMC4, ASH1L, WASF2, RICTOR, AGO2, GLIS2, SUCO, FOXK1, WDR26,
CPAMD8, CENPX, COIL, YJEFN3, SOX15, LINC03124, ZNF468, ZNF728, CEP85, TIAL1, CNOT11, HOXA13, TRMT10C, PSD4, COX5B, ZNF816-ZNF321P, ZNF254, ITPK1, ARMC6, CENPS, NAMPT, EAPP, ANKRD36, NUMA1, CRIPTO,
FARS2, MYL12A, PPME1, ATXN10, C19orf67, ZNF506, GCN1, NUDT4, TIMM22, SCAF4, CCDC144A, SAMD4B, COG8, COX10, DPPA5, NELFCD, ZNF133, CCDC144NL, CENPL, TADA2A, MIOS, XYLT2, SSBP1, SIVA1, GPR179,
KMT2B, FDPS, POC1A, DPY30, NDUFA11, NDUFB3, TEAD1, MICOS10, H2BC3, SLC38A7, MRPL51, STIMATE-MUSTN1, RPUSD4, MEX3A, WDR4, PARN, OR2T5, FOXC2, COG2, GAR1, BORCS8, POM121C, LENG1, API5, GPR17,
KIFC1, NPIPA5, WDR36, CEP97, DTX2, ZFP69B, GOLGA8R, SLF2, DPM2, GNB1
